Organism: Homo sapiens
Source: Enrichr library LINCS L1000 Chem Pert
Set type: genes differentially expressed after treatment with a drug or compound
Resource: https://clue.io/

Up-regulated or higher (21):
- AKR1C1 (aldo-keto reductase family 1 member C1)
- ALDH4A1 (aldehyde dehydrogenase 4 family member A1)
- ANK2 (ankyrin 2)
- APEH (acylaminoacyl-peptide hydrolase)
- AQP1 (aquaporin 1 (Colton blood group))
- ASB4 (ankyrin repeat and SOCS box containing 4)
- ATN1 (atrophin 1)
- ATP9A (ATPase phospholipid transporting 9A)
- CASP10 (caspase 10)
- CD33 (CD33 molecule)
- CLDN18 (claudin 18)
- CPNE6 (copine 6)
- CRB1 (crumbs cell polarity complex component 1)
- DLGAP1 (DLG associated protein 1)
- DSG2 (desmoglein 2)
- EHD1 (EH domain containing 1)
- GNAI2 (G protein subunit alpha i2)
- GPRASP3 (G protein-coupled receptor associated sorting protein family member 3)
- LINC00574 (long independently transcribed non-coding RNA 574)
- PPP2R5D (protein phosphatase 2 regulatory subunit B'delta)
- TCF20 (transcription factor 20)

Down-regulated or lower (18):
- BBS4 (Bardet-Biedl syndrome 4)
- CALCRL (calcitonin receptor like receptor)
- CHRNA3 (cholinergic receptor nicotinic alpha 3 subunit)
- COL4A6 (collagen type IV alpha 6 chain)
- CPPED1 (calcineurin like phosphoesterase domain containing 1)
- CSNK1A1 (casein kinase 1 alpha 1)
- EPHA7 (EPH receptor A7)
- EPS8L2 (EPS8 signaling adaptor L2)
- FXYD3 (FXYD domain containing ion transport regulator 3)
- GRIN1 (glutamate ionotropic receptor NMDA type subunit 1)
- GSTT1 (glutathione S-transferase theta 1)
- GUF1 (GTP binding elongation factor GUF1)
- HUWE1 (HECT, UBA and WWE domain containing E3 ubiquitin protein ligase 1)
- ITFG1 (integrin alpha FG-GAP repeat containing 1)
- KANSL1L (KAT8 regulatory NSL complex subunit 1 like)
- PDE4DIP (phosphodiesterase 4D interacting protein)
- PTPRC (protein tyrosine phosphatase receptor type C)
- UBE3C (ubiquitin protein ligase E3C)

Set: CPC017 MCF7 6H-pravastatin sodium salt-10.0
